Organism: Mus musculus
Source: Enrichr library Gene Perturbations from GEO
Set type: genes differentially expressed after knockdown, knockout, mutation or overexpression of the named gene
Resource: http://www.ncbi.nlm.nih.gov/geo/

Up-regulated or higher (384):
Tsga10, Atp2b1, Ccdc50, Rida, Adig, Slc15a5, Fxr1, Hnrnpm, Osbpl8, Mef2c, Abca8a, Cdk8, Ehbp1, Tmem47, Jkamp, Ccl6, Thoc2, Tsc22d1, Amn1, Anp32e, Gpx8, Dnajc7, Hnrnph1, Thbd, Naa50,
Ctla2b, Rasgrp2, Stx16, Gas5, ADSS, Fbxw7, Nexn, Ipo7, Smarca1, Adam9, Smim10l1, Lrrc8b, Tiparp, Upf3b, Noazfp, Atg10, Klhl23, Dynlt3, Srek1, Smarca2, Nubpl, Emc2, Ulbp1, Eif2s3y, Dnase2a,
2810001G20Rik, BB144871, Erbin, Picalm, Sltm, AI503316, Pls3, 5830407P18Rik, Drc8, F2r, 2210416J07Rik, Oip5os1, Atp11b, Cc2d2a, Zfp329, Dach2, Rabggtb, Slc25a37, Smc4, Exph5, Clk1, Bet1, 2310043L19Rik, Abi3bp, Ptprc,
Cyb561, Cers6, 2010315B03Rik, 4930506C21Rik, Ccar1, Lmod3, Fnip1, BC003331, Gbp10, Mylk4, Rsad2, Trpm7, Pisd-ps3, Edem3, Rsrc2, A730009E18Rik, Lgals4, Fhl1, Pdcd4, Birc2, Rnf128, Gm7072, Nrbp2, Larp7-ps, Zfp62,
Tbc1d1, Srsf7, Col3a1, Entpd4, Cwf19l2, 1110018F16Rik, Mrc1, Srsf1, Slf1, Tcim, Rbms1, C77649, Slc20a1, Pnet-ps, Slc35a1, Phldb2, Miga1, Hibch, Npm1, Prkg1, Hsp90aa1, Fnip2, Naa15, Ptx4, Cep43,
Ivns1abp, Mib1, Ggnbp1, Cfap36, Map7, Far1, Golga4, Plac9, Mela, Ctsk, Sanbr, Kcng4, Rcn1, Smc5, Luc7l2, Pkd2, Krcc1, Prkd1, Zfp809, Exoc5, Serinc3, Dnm1l, Gm20300, Snca, Mphosph8,
Akap9, Rock1, Tenm3, Armcx3, Sfpq, Mup1, Tmod3, Msrb3, Lrpprc, Ppig, Ogn, Ppargc1a, Npr3, Ptbp3, Htatsf1, Srsf3, Alkbh8, Zbtb41, Doc2g, Mocs2, Rtf1, Zfp445, Fap, Pggt1b, Bcl6,
Snhg14, Cd27, Prss23, Gm10643, Prpf4b, Prg4, Fam111a, 1600020E01Rik, Ccnt2, Smarca5, Mss51, Myh7, Ugdh, 5330439A09Rik, Map2k6, Mertk, Slco5a1, Bcap29, Coq7, Dmtf1, Atp1b4, Mtmr6, Smarcad1, Exosc9, Kif5b,
Khdrbs3, Dock11, Ppp1r12a, Ift74, Hnrnpa3, Anxa1, Pdlim5, Gm9779, Dmd, 5930412I24Rik, Larp4b, Nbeal1, Postn, Cwc27, Cetn2, Gm14322, Cth, Gmnn, Fkbp3, Sacm1l, Dnaja1, Vps13a, AW549877, Kcnk1, Ahsa2,
Syap1, Ndrg4, Ppil4, Cidea, Lum, Mrln, Peg3, Atrx, Abca8b, 2610042L04Rik, Tnnt1, Tstd3, Rrm2b, Tm9sf3, Bmpr1b, Il15, AW050198, Chpt1, Taf13, Mpp3, Tvp23b, Chodl, Gdf5, Rbp7, Sycp3,
Ccpg1, Ell2, Rbm25, 2210419D22Rik, Cbr4, Luc7l3, Atad1, Sh3bgrl, Sarnp, H4c9, Etfrf1, Mettl21e, Sgcd, Csad, Apobec1, Ccn2, Rab5a, Pnisr, Zmym5, Pde7a, Aspn, Ppm1k, Ccdc47, Gimap8, Hmgn5,
Otud1, Timm21, Hnrnph3, H2-Q10, Srsf10, A330023F24Rik, Afg1l, Fra10ac1, Hycc2, Mlph, Pon3, 4930431H11Rik, Ssb, Zc3h15, Pm20d2, Phtf2, Emp1, Casp12, Smc3, Pcmtd1, Cfdp1, Rsrp1, Sec11c, Dcun1d1, Kctd9,
Cisd2, Ddx5, Zfp759, Ceacam1, Tmem106b, Vbp1, Armcx4, Asb15, Hectd2os, Hecw2, Zcchc7, Prxl2a, Rnf6, Selenos, C030026M15Rik, Hnrnph2, Uba3, Dmxl1, Rasal2, Acadsb, Slc25a36, 2610008E11Rik, E030042N06Rik, Fam107a, Slc25a46,
Zfp932, Ppp1r3a, Magt1, Ssx2ip, Eya1, Fnbp1l, Btla, Tes3-ps, Itgbl1, Enpp4, Ccn1, Zzz3, Zfand1, Slc25a16, Nln, 2310007J06Rik, Sacs, Cetn3, Ifi203, Kifap3, Ifi205, Dkk2, Cd163, Mterf2, Neat1,
Glb1l2, Fam3c, LOC66376, Zfp97, Hook3, Zfp955a, Hnrnpa2b1, Actr3b, Ctss, Wls, Amy1, Atad2b, Prune2, 4632427I20Rik, 4833406M21Rik, Pals1, Mettl28, Fndc1, STXBP3A, C330006P03Rik, Fasn, Kitl, Nupr1, Hoxc8, Uimc1,
2310045N14Rik, Mfap3l, Cavin2, Abracl, Clk4, Klhl2, Igip, Eea1, Fam204a

Down-regulated or lower (216):
1110035E04Rik, 2410002F23Rik, 2610035D17Rik, 2810427A07Rik, 2900026A02Rik, 5730409N24Rik, 6030427F01Rik, 6030451C04Rik, 9030607L20Rik, A630035D09Rik, AA407782, Acsf2, Aebp1, Agt, Ahdc1, AI837181, Aimp2, Alb, Amotl2, Ankrd1, Ankrd52, Apold1, Por, Atp1b2, Axin1,
B4galt1, B4galt5, Bahd1, Bcl6b, Bcl9l, Bcor, Bend3, Bhlhe40, Bicra, Btbd2, C030013E06Rik, C77949, Casr, Cbll1, Cbr2, Cd209f, Cd68, Cdkn1a, Cecr2, Cish, Cited4, Cldn15, Cldn5, Cmbl, Cnksr1,
Cnksr3, Cpne2, Ctdp1, Ctu2, Cx3cl1, Cyp4f39, D030041H20RIK, D530037H12Rik, Dhx37, Dipk1b, Dmrt2, Dmwd, Dnajb1, Dop1b, Dusp7, Ehhadh, Fam110b, Fiz1, Flrt1, Fosb, Foxk1, Frat2, Fscn1, Fzd4, G0s2,
Gamt, Garem1, Gatad2a, Gdf11, Gem, Gm13889, Gm19313, Gm4026, Gmeb2, Gse1, H2ax, H3c11, H3c14, H6pd, Hbegf, Hgs, Hhatl, Hoxd9, Hsf4, Htra4, Ift122, Il4i1, Irf2bpl, Irf8, Irx3,
Junb, Kazald1, Kcnc1, Klf10, Klf2, Klhl30, Klhl40, Kmt2d, Kti12, Lingo3, Lman2l, Lncpint, LOC101056043, LOC78032, Lrtm2, Lsm2, Mapre3, Mgat4b, Mid1, Midn, Mon1a, Mpv17l2, Mt1, Mtnap1, Mustn1,
Mybph, Mylk2, Myod1, NAT6, Ncdn, Nedd9, Neu2, Nkain1, Nos1, Notch3, Nrarp, Obscn, Patz1, Pcif1, Pde10a, Phospho1, Pla2g7, Plekhb1, Plekhh3, Plvap, Pmm1, Pold2, Popdc2, Ppard, Ppargc1b,
Ppm1d, Ppp1r14a, Ppp1r15a, Ppp1r3d, Pradc1, Prss53, Psat1, Rab15, Rab4a, Rasd2, Rbm38, Repin1, Rgma, Rhbdf2, Riox1, Rnf126, Rrad, Sbf1, Scrib, Selenom, Serpina3n, Sertad1, Sesn2, Setd1b, Sfxn3,
Shisa2, Slc25a44, Slc43a1, Smg8, Socs2, Sort1, Spry2, Srp54b, Stbd1, Stimate, Tfe3, Tgif1, Tmcc2, Tmem259, Tmem52, Tnfrsf12a, Tob2, Tpbgl, Tpra1, Trex1, Trib3, Trmt61a, Trp53inp2, Tsen54, Tuba1c,
Tuba8, Tubb4b, Tubb6, Uck2, Vhl, Vtn, Wnt4, Xbp1, Xirp1, Zbtb39, Zfand2a, Zfp362, Zfp395, Zfp516, Zfp574, Zfp746

Gene list: Trp53inp2 KO mouse GSE54917 sample 411
Study: GSE54917
